# LJP008 HT29 24H-I-BET-0.12

Organism: Homo sapiens
Source: Enrichr library LINCS L1000 Chem Pert
Set type: genes differentially expressed after treatment with a drug or compound
Resource: https://clue.io/

Up-regulated or higher (38):
- CD248 (CD248 molecule)
- CDH1 (cadherin 1)
- CLEC11A (C-type lectin domain containing 11A)
- COL1A1 (collagen type I alpha 1 chain)
- COL5A1 (collagen type V alpha 1 chain)
- DCN (decorin)
- DDX3Y (DEAD-box helicase 3 Y-linked)
- DPYSL2 (dihydropyrimidinase like 2)
- DSP (desmoplakin)
- EEF1A2 (eukaryotic translation elongation factor 1 alpha 2)
- EFNB2 (ephrin B2)
- EIF1AY (eukaryotic translation initiation factor 1A Y-linked)
- ENPP2 (ectonucleotide pyrophosphatase/phosphodiesterase 2)
- FOXO1 (forkhead box O1)
- GCLM (glutamate-cysteine ligase modifier subunit)
- GPNMB (glycoprotein nmb)
- GSN (gelsolin)
- GSTT1 (glutathione S-transferase theta 1)
- H1-0 (H1.0 linker histone)
- HLA-B (major histocompatibility complex, class I, B)
- HLA-C (major histocompatibility complex, class I, C)
- HLA-E (major histocompatibility complex, class I, E)
- IFI27 (interferon alpha inducible protein 27)
- IQGAP1 (IQ motif containing GTPase activating protein 1)
- IRF9 (interferon regulatory factor 9)
- KDM5D (lysine demethylase 5D)
- KRT19 (keratin 19)
- MAF (MAF bZIP transcription factor)
- MTUS1 (microtubule associated scaffold protein 1)
- MX1 (MX dynamin like GTPase 1)
- PCDH9 (protocadherin 9)
- PRKAR1A (protein kinase cAMP-dependent type I regulatory subunit alpha)
- RCBTB2 (RCC1 and BTB domain containing protein 2)
- RETREG1 (reticulophagy regulator 1)
- RPS4Y1 (ribosomal protein S4 Y-linked 1)
- SCAND1 (SCAN domain containing 1)
- STXBP1 (syntaxin binding protein 1)
- THBS2 (thrombospondin 2)

Down-regulated or lower (25):
CCN3 PDGFC H2BC8 RCN1 PRSS21 WT1 NT5E SLC38A1 PRKCA SPR NETO2 PDLIM1 PDCD4 BCAT1 ADGRE5 KCNN4 TFPI2 GLUL DUSP2 TM4SF1 ZIC1 STEAP3 ECPAS SLC27A2 AQP3
